# CPC006 HT29 24H-ag14361-25.0

Organism: Homo sapiens
Source: Enrichr library LINCS L1000 Chem Pert
Set type: genes differentially expressed after treatment with a drug or compound
Resource: https://clue.io/

Up-regulated or higher (50):
- CEP57 (centrosomal protein 57)
- ZSWIM1 (zinc finger SWIM-type containing 1)
- MLLT11 (MLLT11 transcription factor 7 cofactor)
- ABR (ABR activator of RhoGEF and GTPase)
- MAP2K2 (mitogen-activated protein kinase kinase 2)
- FMO3 (flavin containing dimethylaniline monoxygenase 3)
- H2BC4 (H2B clustered histone 4)
- BCL7C (BAF chromatin remodeling complex subunit BCL7C)
- DCAF6 (DDB1 and CUL4 associated factor 6)
- ZSCAN5A (zinc finger and SCAN domain containing 5A)
- ASMTL (acetylserotonin O-methyltransferase like)
- ZWILCH (zwilch kinetochore protein)
- ASCL1 (achaete-scute family bHLH transcription factor 1)
- EDA (ectodysplasin A)
- STIMATE (STIM activating enhancer)
- ALDH3A2 (aldehyde dehydrogenase 3 family member A2)
- C1orf116 (chromosome 1 open reading frame 116)
- IKBKB (inhibitor of nuclear factor kappa B kinase subunit beta)
- LST1 (leukocyte specific transcript 1)
- ODR4 (odr-4 GPCR localization factor homolog)
- DDX28 (DEAD-box helicase 28)
- SZRD1 (SUZ RNA binding domain containing 1)
- NPM3 (nucleophosmin/nucleoplasmin 3)
- PTPRC (protein tyrosine phosphatase receptor type C)
- TCTA (T cell leukemia translocation altered)
- SLCO5A1 (solute carrier organic anion transporter family member 5A1)
- ZSCAN2 (zinc finger and SCAN domain containing 2)
- BCKDHB (branched chain keto acid dehydrogenase E1 subunit beta)
- GP9 (glycoprotein IX platelet)
- INF2 (inverted formin 2)
- CCR3 (C-C motif chemokine receptor 3)
- SGF29 (SAGA complex associated factor 29)
- EIF1AX (eukaryotic translation initiation factor 1A X-linked)
- ITGB4 (integrin subunit beta 4)
- CDV3 (CDV3 homolog)
- INKA2 (inka box actin regulator 2)
- DYRK2 (dual specificity tyrosine phosphorylation regulated kinase 2)
- NPM1 (nucleophosmin 1)
- KYAT3 (kynurenine aminotransferase 3)
- ARHGDIA (Rho GDP dissociation inhibitor alpha)
- IPPK (inositol-pentakisphosphate 2-kinase)
- SMG7-AS1 (SMG7 antisense RNA 1)
- NR1H2 (nuclear receptor subfamily 1 group H member 2)
- RTN3 (reticulon 3)
- KLHL27 (kelch like family member 27)
- TBC1D13 (TBC1 domain family member 13)
- P4HA2 (prolyl 4-hydroxylase subunit alpha 2)
- ST18 (ST18 C2H2C-type zinc finger transcription factor)
- DDX31 (DEAD-box helicase 31)
- CCND2 (cyclin D2)

Down-regulated or lower (70):
DAP, CCNH, BECN1, NUP133, DICER1, HAUS7, ZNF91, MAPK13, QTGAL, PPID, ARID4B, CCND3, CEP290, RECK, GPD2, PPAT, AK2, LIPA, ARHGAP28, LRRC15, ANKRD12, OTOF, ATP2A3, CAPNS1, CAPRIN1,
ICAM3, APBB2, GAP43, NOTCH1, EID1, CPM, FLJ11292, IL16, MAPKAPK2, DEFB1, CR2, CD4, ITGB5, ADRA1A, ZNF862, AICDA, LSM14A, ANKRD36BP2, OXCT1, CIAPIN1, TRAPPC6A, CARMIL1, GPR31, ADAMTS8, BBS10,
ERG28, BPESC1, AP3S2, GPR161, CA12, AURKA, IFNA2, TUBB6, ARRB2, CD81, ARID1A, CA14, COPZ2, NOS3, RASA1, LOC644450, EHD2, ATXN7L1, BHLHE41, TAPBPL
